Organism: Homo sapiens
Source: Enrichr library RNAseq Automatic GEO Signatures Human
Set type: genes differentially expressed between conditions of a GEO RNA-seq study

Up-regulated or higher (250):
RELB, SOCS3, SYNC, KIF3B, MSN, ZNF469, HYOU1, LLNLF-173C4.2, IFNAR2, AFF3, LRRC17, PPIF, SOCS2, GPR68, MTF1, SPHK1, RGS4, SLC30A1, DOCK10, ANPEP, RIPK4, SLFN5, DOCK5, RP11-293I14.2, TRIM16L,
ITGA2, PURB, MAPK6, ANXA8L1, TAP1, PRG4, NID2, ST6GAL2, SLC16A2, TNFAIP3, RNF19B, GFPT2, DGKI, CD2AP, COL4A1, FMNL3, CDH13, PDLIM4, ARHGAP19, TNFSF10, HIPK2, JCAD, SORCS2, TPRG1L, CTSS,
SQLE, SH2B3, CANX, HMGCS1, ETS2, ADAM19, PLA2G4A, LYPLA2, BORCS7-ASMT, COL5A3, LGALS3, GJA1, TRBC2, DNAJB9, TMEM119, ABAT, ICOSLG, WNT5A, FGD6, PANK3, JARID2, ADAMTS5, KITLG, FAM157A, ITGA5,
HMOX1, TXNRD1, ARHGAP36, IREB2, PDGFRB, ANK3, IL4I1, ALDH2, PLXNA1, MLLT11, ARL4C, ZNF697, ZC3H12C, CDK6, LCP1, RAB3B, IRAK2, PLAUR, TNFAIP8, FBXO32, NQO1, RMND5A, FTH1, BIRC3, PRDX1,
TNFRSF9, HSPH1, GADD45G, GPR176, WNT5B, ITGAV, YRDC, CDKN1A, PKIA, NET1, HMGA1, FAP, BMP1, ECE1, IL11, MORC3, RFTN1, ENTPD7, ITPR2, FTL, SOD2, SERPINA1, ICAM1, BAHCC1, SHISA2,
MGLL, TET3, MSC, TRIM47, MYO10, HSP90B1, PRMT6, CXCR4, HSPA5, RBMS1, JAG1, HLA-B, LACC1, HECW2, NFKBIE, OAF, HOXA3, TNRC6A, SSTR2, ATF5, PNRC2, ATP2B4, CREB3L1, ANKRD13C, TCF7,
CTD-3074O7.11, NREP, PLOD2, IL32, FURIN, SRPRB, AKR1B1, ZMIZ2, VCAM1, COL6A1, TRIM16, ACP3, SLC7A11, TFPI2, TMEM45A, CGB8, TNFRSF6B, CTHRC1, TFRC, LSAMP, INSIG1, DDIAS, CHST11, SPOCK1, HIC2,
KCNN3, EHD1, NMNAT2, SSH1, TRAF3, NRP2, P4HA2, CCNJ, LAMC1, NAV3, NCOA3, DRC9, IL34, EIF5, ROBO1, CNOT6, AMMECR1, CYP1B1, LOX, MTSS1, SMIM3, CPM, RAP1B, SLC39A14, DCBLD2,
PANX1, APOBEC3G, SPARC, COL6A2, RCN3, COL5A1, EMP2, SMOX, ROS1, PTHLH, CGB5, CSPG4, ADAM12, UBD, LRIG1, DACT1, CD82, PPP2R1B, SQSTM1, RBPJ, CDCA4, TNIP1, ADAMTS1, RP11-231C18.3, GAL,
RAB13, CGB3, FAS, C1QTNF1, INHBA, CCND1, MMP14, GPRC5B, PIK3CD, TRPA1, SGPP2, EPHB6, TNC, TAPBP, ABL2, BACH1, MMP9, STK17B, COL1A1, APCDD1L, LRFN5, TMPRSS2, ITGB3, LAMB3, TRAF1

Down-regulated or lower (250):
ABHD10, ABLIM1, ACBD5, ACP1, ADAMTS15, ADAMTSL1, ADGRB2, ADORA1, AHNAK2, AIF1L, ANKRD1, ANKRD11, ANXA3, AP3D1, ARHGEF10, ARHGEF17, ARL6IP6, AS3MT, ATOH8, B3GAT3, BBS2, BCR, BDNF, BMP4, BRD3,
CA3, CACNG4, CAMK2N1, CARD11, CBX1, CCDC50, CCN1, CCN2, CD24, CDC42EP1, CDCA7, CDH4, CELF2, CFAP97, CH507-9B2.4, CHST1, CHST3, CITED2, CKB, CKMT1B, CLDN11, CLEC11A, CLIC6, CLMN, CMTM4,
CMTR1, CNN1, CNRIP1, CNTNAP3, COL8A1, CRIM1, CRMP1, CTTNBP2, CX3CL1, CYFIP2, CYTL1, DCP2, DDAH1, DDX21, DNM1, DNM2, DPYSL2, DRAP1, DRAXIN, DUOX2, E2F2, E2F4, EFEMP1, EGR1, ELFN2,
ENC1, ENO1P4, EPAS1, EPB41L1, EPHA2, ERMP1, FAM120AOS, FGFRL1, FHL1, FILIP1L, FITM2, FKBP3, FLNB, FLOT1, FLT4, FNBP1, FNBP1L, GALNT7, GAS6, GATA2, GIPC1, GPAT4, GPR107, GPRC5A, GPX4,
GRB10, GSTK1, HAPLN1, HECA, HIBADH, HIP1, HIP1R, HSPA9, ID1, ID2, IFIT2, IGFBP3, INPP4B, IRX1, ISOC1, ISYNA1, ITGB4, ITGB5, JAG2, KCNH1, KCNIP3, KIF1C, KNTC1, KRT80, L1CAM,
LARP1, LFNG, LIMCH1, LIMK1, LLGL2, LPCAT1, LPGAT1, LRATD2, LSM1, LTBP3, LYPD1, LYPD6B, MACC1, MAGED2, MAP3K14, MAPK12, MCAM, MCU, MLPH, MPRIP, MRPL15, MTCL1, MTR, MXRA5, MYADM,
MYO1E, MYO5B, NACAD, NANOS1, NF2, NINJ1, NLGN2, NME1-NME2, NMT2, NONO, NOSIP, NTF3, NTNG2, P2RX7, PALLD, PANK1, PCBP4, PCDH1, PCSK1, PDE7B, PHC2, PHLDB2, PKP2, PLEKHA7, PLK2,
POLD1, PPA1, PPP2R2B, PPP6R2, PRICKLE1, PRKCA, PTN, PTPRF, PTPRS, PXYLP1, RAB11FIP1, RAB15, RACGAP1, RALGDS, RAVER1, RBMS2, RCAN2, RCN2, RHOBTB3, RNFT2, RP11-613M10.8, RPS6KA2, RRS1, RSAD2, RXRG,
SAA1, SAMD11, SCAF1, SDK1, SELENOH, SEMA3B, SFRP1, SGSM3, SH3GLB2, SH3RF2, SH3RF3, SHISA3, SMAD6, SMARCA4, SMARCD3, SNPH, SNRPB2, SPEG, SPTBN2, SSBP3, SSR2, ST3GAL5, STMN3, TBX1, TERT,
TES, TGFB2, TGM2, THBS2, TMEM184A, TNFRSF21, TNK2, TNS2, TNS4, TOX2, TRIM58, TRIOBP, TSPAN4, UNC13B, UPP1, UTP25, VAT1L, VPS37B, WDFY1, WHRN, WSCD1, ZCCHC17, ZNF536, ZNF622, ZSCAN18

Gene list: Tap73 Marker Glutamine Medulloblastoma GSE103029 1
Study: GSE103029
